Organism: Homo sapiens
Source: Harmonizome dataset Tahoe Therapeutics Tahoe 100M Perturbation Atlas
Set type: drug perturbation
Association: gene-drug perturbation associations by differential expression of gene following drug perturbation
Measurement: gene expression by RNA-seq

Increased expression (100):
MEST, PDE4D, PRKG1, GBE1, TSHZ2, CADM2, CTBP2, TEAD1, FNDC3B, HMGA2, ARID1B, IMMP2L, APLP2, SENP6, HIVEP2, AGAP1, SPPL3, TRIO, FLNB, EGLN1, ANKRD12, VEGFA, ZFAND3, JMJD1C, ARIH1,
HNRNPA2B1, GMDS, SMAD3, KDM6A, SIK3, SMYD3, PDE10A, BBX, WNK1, DYNC1H1, TBL1XR1, LPP, PCBP2, FMNL2, SFTPA2, KMT2C, MYOF, ATRX, AFF4, FN1, ASAP1, EEF1A1, PHF3, MEIS2, SH3RF1,
PARD3, UBE2H, CUX1, LCOR, MGAT5, FNIP1, PRELID2, NFIB, ABL2, THSD4, OGA, NFAT5, MED13, RAB7A, GSK3B, ZEB1, ATOSA, MACF1, UTRN, EXT1, IGF2R, RERE, KDM2A, JARID2, CANX,
HSP90AB1, DST, DSCAM, ERBIN, PPP6R3, INTS6, SPTBN1, ADIPOR2, SAMD4A, AGO3, ANKRD17, SFPQ, PANK3, SCD, UVRAG, LRPPRC, EXOC4, TRPM7, NUFIP2, KMT2E, UST, COL5A2, CLIP2, KANK1, VTI1A

Decreased expression (100):
MGP, VIM, COL1A2, RPS6, MT2A, TMSB4X, HSP90B1, PEG10, TPT1, RPL35A, MATR3, PABPC1, NPM1, NUCKS1, PTMA, RPS8, RPS24, SOX4, RPLP2, DLG1, ARL6IP1, RPLP1, IER3, CALR, SEPTIN11,
RBM25, RPS23, TMSB10, RACK1, RPL37A, RPS12, EEF2, PDIA3, RPL26, RPLP0, KPNB1, VDAC1, RPS27A, SET, RANBP17, RPL37, SF3B2, RPL19, MKI67, APBB2, RPL38, PRRC2C, HIF1A, HSP90AA1, RPS29,
ZFP36L1, RPS2, HMGB2, RPL34, CBX3, RPL31, RPS20, RPS19, RPS4X, FOXC1, RSL1D1, RPS25, RPL8, HNRNPU, ARHGAP11A, TOP2A, LINGO2, CALM2, SRP14, ITGAV, CKAP2, EIF3A, PSMA7, MARCHF6, H1-4,
TIMP1, LOC112694756, S100A9, KHDRBS1, RPL5, KIF23, RPS14, USP3, LARP1, CENPF, USP13, ARHGAP21, REEP3, PSMA2, RPL23A, RPL6, DSTN, ILF3, WBP11, FUT8, FTL, HSPB1, RPL12, RPS5, GOLGA4

Gene list: Palmatine (chloride)_AN3 CA
Palmatine (chloride) perturbation in AN3 CA cell line (Tahoe Therapeutics)
